Gene set: BRD-K68407802_KIN001-055_HEPG2_24_h_1.11_um
Species: Homo sapiens
Database: Harmonizome dataset LINCS L1000 CMAP Signatures of Differentially Expressed Genes for Small Molecules
Set type: small molecule perturbation
Association: gene-small molecule associations by differential expression of gene following small molecule perturbation
Measurement: gene expression by L1000 assay

Increased expression (42):
AGT AKR1C1 AKR1C2 ALDH1A2 ALDH3A1 APOD BAG2 BAX BIN1 CHI3L2 CHRDL1 CXCL8 GCLC GPER1 GPX3 HSPA2 LPL LTBP3 LTF LY6D MBP ME1 MMP7 MOXD1 MSRB1
NR4A3 NUP210 PENK SELL SLC47A1 SLC7A11 SLPI SPP1 SRPX TATDN2 TEX10 TGFBR3 TGM2 TIMP4 TSKU UCHL1 UGCG

Decreased expression (63):
- CD24 (CD24 molecule)
- PTPRO (protein tyrosine phosphatase receptor type O)
- CTNND1 (catenin delta 1)
- ETS2 (ETS proto-oncogene 2, transcription factor)
- TM9SF3 (transmembrane 9 superfamily member 3)
- SOCS2 (suppressor of cytokine signaling 2)
- C7 (complement C7)
- PHLDA1 (pleckstrin homology like domain family A member 1)
- HTRA1 (HtrA serine peptidase 1)
- KCTD12 (potassium channel tetramerization domain containing 12)
- IGKV1-5 (immunoglobulin kappa variable 1-5)
- COL1A2 (collagen type I alpha 2 chain)
- TENT4A (terminal nucleotidyltransferase 4A)
- SMS (spermine synthase)
- GPNMB (glycoprotein nmb)
- SORL1 (sortilin related receptor 1)
- EPAS1 (endothelial PAS domain protein 1)
- CCND2 (cyclin D2)
- DHCR24 (24-dehydrocholesterol reductase)
- ARG2 (arginase 2)
- STAR (steroidogenic acute regulatory protein)
- LGALS4 (galectin 4)
- KIT (KIT proto-oncogene, receptor tyrosine kinase)
- CXCL9 (C-X-C motif chemokine ligand 9)
- BGN (biglycan)
- HLA-DPB1 (major histocompatibility complex, class II, DP beta 1)
- IGFBP7 (insulin like growth factor binding protein 7)
- THBS1 (thrombospondin 1)
- DHRS2 (dehydrogenase/reductase 2)
- IGLL3P (immunoglobulin lambda like polypeptide 3, pseudogene)
- COMP (cartilage oligomeric matrix protein)
- CDH1 (cadherin 1)
- CASP1 (caspase 1)
- PELI1 (pellino E3 ubiquitin protein ligase 1)
- IGKC (immunoglobulin kappa constant)
- IGL (immunoglobulin lambda locus)
- MAFB (MAF bZIP transcription factor B)
- DKK3 (dickkopf Wnt signaling pathway inhibitor 3)
- GUSBP11 (GUSB pseudogene 11)
- SELENOP (selenoprotein P)
- GBP1 (guanylate binding protein 1)
- PLS3 (plastin 3)
- BLNK (B cell linker)
- EIF5A (eukaryotic translation initiation factor 5A)
- LGALS3 (galectin 3)
- ANXA4 (annexin A4)
- EREG (epiregulin)
- HLA-DPA1 (major histocompatibility complex, class II, DP alpha 1)
- ZNF395 (zinc finger protein 395)
- PPP1R3C (protein phosphatase 1 regulatory subunit 3C)
- MARCKS (myristoylated alanine rich protein kinase C substrate)
- CPE (carboxypeptidase E)
- TP53 (tumor protein p53)
- IL1R1 (interleukin 1 receptor type 1)
- GBP2 (guanylate binding protein 2)
- CD9 (CD9 molecule)
- COL5A2 (collagen type V alpha 2 chain)
- ADIRF (adipogenesis regulatory factor)
- H2BC5 (H2B clustered histone 5)
- 1060P11.3
- RNASE1 (ribonuclease A family member 1, pancreatic)
- IGHM (immunoglobulin heavy constant mu)
- STS (steroid sulfatase)
